Organism: Homo sapiens
Source: Harmonizome dataset LINCS L1000 CMAP Chemical Perturbation Consensus Signatures
Set type: small molecule perturbation
Association: gene-small molecule associations by differential expression of gene following small molecule perturbation
Measurement: gene expression by L1000 assay

Increased expression (282):
IQGAP1, FAM20B, TIMELESS, HTATSF1, GOLGA3, PARP1, ECPAS, JAK1, POU6F1, HSP90AB1, GCN1, TPR, GPR107, CKAP5, EPRS1, MTOR, DYNC1H1, SSRP1, DHX9, VCP, GALNT10, PRRC2B, ARHGAP1, HUWE1, FAM168B,
TAPBP, AARS1, SMPD1, RBM10, EHMT2, KDM1A, SERPINH1, PITRM1, YLPM1, CCND3, DPP3, TMEM109, HNRNPU, COG4, PDS5A, TRIP12, OR2W1, SMARCAL1, EFCAB14, CELSR2, ZNF609, APPBP2, PRRC2C, MAP4, EIF4H,
RERE, SUN2, ANP32E, TATDN2, PHKB, RBMY2FP, VPS52, CYFIP1, PIAS3, PSMD1, NPLOC4, HDLBP, CDK2, TRAPPC10, INPPL1, ZC3HAV1, SLC38A10, EP400, MAD1L1, IK, ESYT1, SPTAN1, DNAJC13, HNRNPM, LAMP1,
OBSL1, SRRM2, KHDRBS1, AP2A2, EIF4B, CEP164, NRDC, NASP, PYGL, SEC16A, AVL9, NDUFA10, ADAR, SLAMF1, PPME1, UBR4, SHROOM2, TULP4, CUL7, SAE1, SAFB, TEX261, ZNF638, SREBF2, EXOC2,
SRGAP3, SPTLC2, MPRIP, MAP4K4, ICMT, COL1A1, WWC3, GBF1, FUS, MDC1, FOCAD, SF3B2, TUG1, MAN2B2, UBA1, SMARCA2, EEF2, SEC14L1, KIF13B, TFE3, ACO2, ZNF318, RRP1B, BAG6, AHNAK,
PRPF8, MRC2, PDCD11, TTC3, CHD3, TDRKH, VPS39, ZNF550, CIZ1, FYCO1, BICRA, GYG2, PER3, DRD3, GPC1, IQCE, PTBP1, ADD2, VOPP1, CDC25B, DDB1, ADD1, RPA1, ARAF, NUDC,
HCFC1, MBTPS1, WNT4, IGF2R, FOXE3, NUP188, ZNF695, AFF1, NBR1, ADCY1, PEX6, JPT2, XPC, APOL1, TGOLN2, FLII, PPM1G, NMT1, NUCLEOLIN, LDLRAP1, HSPA4, SART1, SND1, GLG1, ZIC3,
ARHGAP17, ASIC3, NOL9, ARFGAP2, CCT3, TRIM26, DVL3, RNPEPL1, XRCC6, RUSC1, MTHFD1, CASC3, WNK1, TUBB1, PABPC1, TGM2, MAST3, VPS16, RUFY1, NEK9, BMS1, ABCF1, DIAPH1, PRKDC, IQSEC1,
MGAT3, LARP1, CDH1, EXTL1, VCL, TYRO3, KDM3B, SH2D2A, SF3A1, SERINC3, SZT2, ILRUN, SMARCA4, FLNA, METTL13, DBN1, NCSTN, NCOR2, CBX5, JAG2, BCL2L13, CEP250, AP3D1, HLA-B, ALMS1,
C22orf46P, HOMER2, SLC22A1, PABPC4, R3HDM1, MDN1, SEPTIN2, RPAP1, COL5A2, KLC2, ZNF106, MYOF, ERCC5, MAP3K4, PPIL2, SGSH, NPTXR, TPP1, TCL6, CHERP, TMEM151B, YKT6, SCAMP3, HK1, AGPAT1,
PXN, FLOT1, CHD7, ENTREP3, ZMYM3, EIF4G3, SNRNP200, HLA-C, CDC42BPB, BACE1, ARF1, CLN6, CHIA, NEO1, PLOD3, PSIP1, RPL3, BRD7, CROCC, CLSTN1, NDUFS2, LMNB2, FSCN1, C2orf68, SON,
SCRN1, PLXND1, SMARCC1, CNOT1, GALNT2, DGS2, HDGF

Decreased expression (272):
CKS2, RAB8B, FASTKD3, GTPBP8, MTF2, ZNF576, POLR1D, PTRH2, CD58, DNAJC15, C1D, TFAM, ANAPC10, AP1AR, NTAQ1, EMC8, NUP54, ETNK1, LYRM2, CGRRF1, TIGAR, TMEM184C, NSUN3, ENY2, C1orf174,
TFB1M, CIAO2B, CMC2, CYP20A1, AKIRIN1, CRBN, YAF2, RXYLT1, MTMR6, TANK, CRADD, TSLIG2, MED21, NGDN, NSL1, RAB31, ARL1, KRAS, PDP1, DCK, TFB2M, TTC33, CIAO1, SPRYD7, TCEAL1,
LAMTOR3, NXT1, ZNF652, PYROXD1, SF3B5, LYRM4, TIMM17A, HUS1, LIAS, CLCN5, NIP7, NDUFA9, NUBPL, MED18, SMURF2, GATC, TEFM, ATF1, EMC9, GOLT1B, DCAF13, IMPA1, DYRK4, PSMA6, SMPDL3A,
RNF139, COMMD8, CNIH1, BCAP29, EFCAB11, BMAL1, EIF1B, MRPL13, PNO1, CFAP20, PCGF1, MYCBP, CLDND1, MRPL35, ORC4, MRPS33, NDUFB7, NME6, SNRPG, STAM2, LSM8, EMC6, PIAS2, LYL1, GTF2H3,
TMEM70, MAGEH1, GET3, GUSBP3, HOXB9, MRPL34, ZNF614, GPN3, SS18L2, ZNF136, RNF115, MOB4, ZC2HC1A, ALG5, TGIF1, OXSM, TMEM50B, PTS, BBIP1, PDSS2, WTAP, SLC66A2, ODR4, NUFIP1, MAPKAPK5-AS1,
EIF1AX, MED28, CRIPT, CDKN3, KANSL2, IMPG2, PDCD10, CD52, TUBD1, WASHC3, ZNHIT3, DSCC1, ZNF277, LRRC40, SDHAF3, TMEM267, LST1, THAP1, GTF2A2, OAT, RMDN1, MAIP1, MRPL52, UEVLD, UQCR11,
NDUFAF4, EXOSC8, CRLF3, GEMIN8, PTCD3, AP3S1, RPP14, TRMT11, COPS4, ACTR6, RHBG, MSR1, RLIG1, RPL26L1, NUDT6, ATG12, ZMYM5, TMEM208, COX7B, HES2, KRR1, CTTN, GMNN, ARPP19, ITGB3BP,
POLE3, TRMT61B, SEC23A, LEPROT, CUL5, NDUFAB1, ERH, MRPL40, DR1, MRPS31, TIMM8A, IFT52, MUC2, ACP1, SCN2A, ATP5MJ, TIPIN, NUP37, POLR2J2, LAMTOR5, NDUFA2, CHIC2, KRT33A, FIS1, CORO1C,
ZNF226, MRPL46, MAGT1, GLOD4, ASNSD1, SDHD, CST8, ZCCHC10, HSPA14, POLR1F, ARL5A, CCZ1B, PSMC6, AGPAT5, IL1B, NDUFC1, UGCG, MRPS28, NUP58, SAR1B, HOXA10, DNAJB14, CHPT1, TXNL1, C3orf52,
KLF5, TTLL3, ATP6V1G1, ARL2BP, PRM1, FERRY3, ELP6, ATP5PO, SLC35D2, TAF9, LLPH, ABHD18, SMNDC1, ELP5, SLC35A5, SACK1E, RSL24D1, SLC25A32, FPGT, DHRS7B, ERCC8, TEX13B, TIMM10, TEAD1, CNIH4,
OSGEPL1, RAB5IF, FCF1, CCNC, PROX1, NR1D2, AUH, MRPL57, PSMG2, SIVA1, TM6SF1, H1-0, BAALC, HEMK2, SIKE1, KLF9, TMEM14A, MIS12, SMIM8, APIP, DCUN1D4, MRPL39

Gene set: pridinol
